Futibatinib_NCI-H596
Homo sapiens, Harmonizome dataset Tahoe Therapeutics Tahoe 100M Perturbation Atlas

Futibatinib perturbation in NCI-H596 cell line (Tahoe Therapeutics)

Set type: drug perturbation
Association: gene-drug perturbation associations by differential expression of gene following drug perturbation
Measurement: gene expression by RNA-seq

Increased expression (76):
- PDE4D (phosphodiesterase 4D)
- VIM (vimentin)
- NDRG1 (N-myc downstream regulated 1)
- MMAB (metabolism of cobalamin associated B)
- HNRNPC (heterogeneous nuclear ribonucleoprotein C)
- SYT1 (synaptotagmin 1)
- HSP90AA1 (heat shock protein 90 alpha family class A member 1)
- GBE1 (1,4-alpha-glucan branching enzyme 1)
- NAV1 (neuron navigator 1)
- TPT1 (tumor protein, translationally-controlled 1)
- CD55 (CD55 molecule (Cromer blood group))
- AKAP12 (A-kinase anchoring protein 12)
- EFNA5 (ephrin A5)
- JMJD1C (jumonji domain containing 1C)
- ZSWIM6 (zinc finger SWIM-type containing 6)
- FNDC3B (fibronectin type III domain containing 3B)
- RBPJ (recombination signal binding protein for immunoglobulin kappa J region)
- GOLGA4 (golgin A4)
- PRKCA (protein kinase C alpha)
- HSPA5 (heat shock protein family A (Hsp70) member 5)
- FLNB (filamin B)
- IGF2 (insulin like growth factor 2)
- EPS8 (EGFR pathway substrate 8, signaling adaptor)
- GMDS (GDP-mannose 4,6-dehydratase)
- EEF2 (eukaryotic translation elongation factor 2)
- PLCB1 (phospholipase C beta 1)
- BPTF (bromodomain PHD finger transcription factor)
- DSCAM (DS cell adhesion molecule)
- ERRFI1 (ERBB receptor feedback inhibitor 1)
- RAD51B (RAD51 paralog B)
- CANX (calnexin)
- P4HB (prolyl 4-hydroxylase subunit beta)
- MAGI2 (membrane associated guanylate kinase, WW and PDZ domain containing 2)
- CSNK1A1 (casein kinase 1 alpha 1)
- RPL37A (ribosomal protein L37a)
- PARD3 (par-3 family cell polarity regulator)
- RPL15 (ribosomal protein L15)
- ANXA2 (annexin A2)
- GRB10 (growth factor receptor bound protein 10)
- MAP4K4 (mitogen-activated protein kinase kinase kinase kinase 4)
- HMGA1 (high mobility group AT-hook 1)
- FHIT (fragile histidine triad diadenosine triphosphatase)
- RPL11 (ribosomal protein L11)
- ESYT2 (extended synaptotagmin 2)
- EGR1 (early growth response 1)
- BACE2 (beta-secretase 2)
- LRRFIP1 (LRR binding FLII interacting protein 1)
- ZBTB20 (zinc finger and BTB domain containing 20)
- MDGA2 (MAM domain containing glycosylphosphatidylinositol anchor 2)
- LRBA (LPS responsive beige-like anchor protein)
- EIF1 (eukaryotic translation initiation factor 1)
- P4HA1 (prolyl 4-hydroxylase subunit alpha 1)
- RPS19 (ribosomal protein S19)
- ERC2 (ELKS/RAB6-interacting/CAST family member 2)
- HUWE1 (HECT, UBA and WWE domain containing E3 ubiquitin protein ligase 1)
- ASPH (aspartate beta-hydroxylase)
- LIMCH1 (LIM and calponin homology domains 1)
- NF1 (neurofibromin 1)
- HERC4 (HECT and RLD domain containing E3 ubiquitin protein ligase 4)
- PITPNC1 (phosphatidylinositol transfer protein cytoplasmic 1)
- RERE (arginine-glutamic acid dipeptide repeats)
- EXT1 (exostosin glycosyltransferase 1)
- LOC112694756 (uncharaterized LOC112694756)
- RPS6 (ribosomal protein S6)
- ANKRD12 (ankyrin repeat domain 12)
- LAMA4 (laminin subunit alpha 4)
- TTC3 (tetratricopeptide repeat domain 3)
- YWHAB (tyrosine 3-monooxygenase/tryptophan 5-monooxygenase activation protein beta)
- ATP2B1 (ATPase plasma membrane Ca2+ transporting 1)
- PCBP3 (poly(rC) binding protein 3)
- HSP90AB1 (heat shock protein 90 alpha family class B member 1)
- ALCAM (activated leukocyte cell adhesion molecule)
- FN1 (fibronectin 1)
- GAPDH (glyceraldehyde-3-phosphate dehydrogenase)
- AREG (amphiregulin)
- LPP (LIM domain containing preferred translocation partner in lipoma)

Decreased expression (68):
EGFR, MT2A, ITGB1, LDHA, FTL, CXCL8, MYO6, USP34, SBF2, SLTM, YBX3, CCNI, GPRC5A, RPL8, RPLP1, TRIO, TMSB10, CTNND1, RPL19, MYO1E, APLP2, RUNX1, POTEF, RPS3, TPM4,
YWHAZ, SMYD3, PRRC2C, PTK2, SERPINE1, RPS12, KMT2E, PKM, RPS8, SPARC, NFAT5, FAM13A, HMGA2, PLOD2, KTN1, ENO1, SERPINA1, FMNL2, ELL2, KMT2C, MYOF, PTMA, PGK1, IGF2BP2, STC1,
BAIAP2L1, IMMP2L, MACF1, B2M, ERO1A, AGAP1, CD44, TM4SF1, WNK1, SEPTIN9, SPTBN1, PABPC1, RPL23, RPS13, AKAP9, HSP90B1, HSPD1, FTH1
